Organism: Homo sapiens
Source: Enrichr library LINCS L1000 Chem Pert
Set type: genes differentially expressed after treatment with a drug or compound
Resource: https://clue.io/

Up-regulated or higher (14):
G6PC2 HNF4A PRAMEF11 CTDSP1 NUDT7 CTDP1 ADAM18 IL22RA1 ARL6IP4 EIF1AX CCDC15 ANKRA2 CCDC40 PRAMEF12

Down-regulated or lower (15):
APEH APRT ASMT GATA4 HAVCR1 INF2 ING1 KCNK5 PKP3 PLPBP PPIG RAD50 RELB ZWINT ZXDB

Gene set: CPC010 VCAP 24H-BRD-K15440898-10.0
